Set: Ciclopirox_NCI-H1573
Species: Homo sapiens
Database: Harmonizome dataset Tahoe Therapeutics Tahoe 100M Perturbation Atlas
Description: Ciclopirox perturbation in NCI-H1573 cell line (Tahoe Therapeutics)
Set type: drug perturbation
Association: gene-drug perturbation associations by differential expression of gene following drug perturbation
Measurement: gene expression by RNA-seq

Increased expression (100):
CYP24A1, MCL1, SLTM, GAPDH, NSUN6, SEMA3C, PITPNC1, ATP2B1, MT2A, AREG, ELL2, GPRC5A, ITGB1, DOCK5, NAMPT, BCAR3, LAMA4, CCNL1, NABP1, JMJD1C, OSMR, NR3C1, UBC, BLZF1, DSCAM,
STC1, AGO2, MYH9, CEMIP, LMO7, EXT1, TSC22D2, TOP1, PTPN12, SRGAP1, TJP1, RABGEF1, SYAP1, UBR1, BMP6, SAMD4A, VMP1, IGFBP3, PM20D1, HIVEP2, TRIP12, CTNND1, NR4A3, RTN4, SIK3,
ITGA2, SFPQ, DDX5, NPC1, CSNK1E, MSN, RNF149, MED13L, DCUN1D3, SLC25A37, SMURF1, GRAMD1B, RAB27B, NDRG1, EPAS1, YBX3, LANCL2, EIF2AK2, ST14, RNF213, ZFAND6, ARGLU1, TIAM1, NFKB1, SRSF5,
B2M, ATP13A3, RICTOR, MT1X, NTN4, RAPGEF2, EFNA5, SPRED2, RAD51B, UBE2D3, YAP1, ARIH1, SPAG9, KCNK1, OXSR1, SRRM2, RCOR1, CTNNB1, LRP1B, ATAD2B, DUSP5, SPRED1, NEDD4L, PLAUR, RUNX1

Decreased expression (100):
- EGFR (epidermal growth factor receptor)
- HSP90B1 (heat shock protein 90 beta family member 1)
- TMSB10 (thymosin beta 10)
- ERO1A (endoplasmic reticulum oxidoreductase 1 alpha)
- CAV1 (caveolin 1)
- HSPA5 (heat shock protein family A (Hsp70) member 5)
- PTMA (prothymosin alpha)
- AHNAK (AHNAK nucleoprotein)
- KRT18 (keratin 18)
- ANXA2 (annexin A2)
- ENO1 (enolase 1)
- TXNRD1 (thioredoxin reductase 1)
- HDLBP (high density lipoprotein binding protein)
- ACTG1 (actin gamma 1)
- KRT7 (keratin 7)
- CANX (calnexin)
- S100A10 (S100 calcium binding protein A10)
- HSP90AA1 (heat shock protein 90 alpha family class A member 1)
- AKR1C1 (aldo-keto reductase family 1 member C1)
- ASPH (aspartate beta-hydroxylase)
- PDIA3 (protein disulfide isomerase family A member 3)
- IGFBP5 (insulin like growth factor binding protein 5)
- PTPRM (protein tyrosine phosphatase receptor type M)
- CCND1 (cyclin D1)
- LOC112694756 (uncharaterized LOC112694756)
- LDHA (lactate dehydrogenase A)
- AGR2 (anterior gradient 2, protein disulphide isomerase family member)
- BIRC3 (baculoviral IAP repeat containing 3)
- PKM (pyruvate kinase M1/2)
- CST3 (cystatin C)
- RPL35A (ribosomal protein L35a)
- BZW1 (basic leucine zipper and W2 domains 1)
- GCLC (glutamate-cysteine ligase catalytic subunit)
- P4HA1 (prolyl 4-hydroxylase subunit alpha 1)
- FTH1 (ferritin heavy chain 1)
- RPL34 (ribosomal protein L34)
- ATP1B1 (ATPase Na+/K+ transporting subunit beta 1)
- DSPP (dentin sialophosphoprotein)
- TPM4 (tropomyosin 4)
- MYOF (myoferlin)
- GOLGB1 (golgin B1)
- MYL12A (myosin light chain 12A)
- AKAP12 (A-kinase anchoring protein 12)
- CEACAM6 (CEA cell adhesion molecule 6)
- SCEL (sciellin)
- RPLP1 (ribosomal protein lateral stalk subunit P1)
- GNAS (GNAS complex locus)
- HERC4 (HECT and RLD domain containing E3 ubiquitin protein ligase 4)
- RPS6 (ribosomal protein S6)
- HSP90AB1 (heat shock protein 90 alpha family class B member 1)
- CD55 (CD55 molecule (Cromer blood group))
- RAB1A (RAB1A, member RAS oncogene family)
- TAS2R14 (taste 2 receptor member 14)
- RPS24 (ribosomal protein S24)
- PDIA6 (protein disulfide isomerase family A member 6)
- PATJ (PATJ crumbs cell polarity complex component)
- KRT8 (keratin 8)
- CAV2 (caveolin 2)
- RPL4 (ribosomal protein L4)
- ARF1 (ARF GTPase 1)
- KRT19 (keratin 19)
- SEC61G (SEC61 translocon subunit gamma)
- KCNMA1 (potassium calcium-activated channel subfamily M alpha 1)
- DSG2 (desmoglein 2)
- P4HB (prolyl 4-hydroxylase subunit beta)
- SEC31A (SEC31 homolog A, COPII component)
- HM13 (histocompatibility minor 13)
- AHNAK2 (AHNAK nucleoprotein 2)
- SPIRE1 (spire type actin nucleation factor 1)
- PPIB (peptidylprolyl isomerase B)
- FLNB (filamin B)
- SEMA4B (semaphorin 4B)
- UGDH (UDP-glucose 6-dehydrogenase)
- DNAJC3 (DnaJ heat shock protein family (Hsp40) member C3)
- HMGA1 (high mobility group AT-hook 1)
- ZMYND8 (zinc finger MYND-type containing 8)
- RPL19 (ribosomal protein L19)
- IER3 (immediate early response 3)
- MBOAT2 (membrane bound glycerophospholipid O-acyltransferase 2)
- TKT (transketolase)
- ARCN1 (archain 1 coat protein complex I subunit delta)
- KDM3A (lysine demethylase 3A)
- HSPD1 (heat shock protein family D (Hsp60) member 1)
- GFPT1 (glutamine--fructose-6-phosphate transaminase 1)
- S100A11 (S100 calcium binding protein A11)
- RPS8 (ribosomal protein S8)
- POTEF (POTE ankyrin domain family member F)
- BMP7 (bone morphogenetic protein 7)
- KPNB1 (karyopherin subunit beta 1)
- COPB2 (coat protein complex I subunit beta 2)
- SRP72 (signal recognition particle 72)
- LMAN1 (lectin, mannose binding 1)
- PRKCA (protein kinase C alpha)
- SEC24D (SEC24 homolog D, COPII component)
- RPL12 (ribosomal protein L12)
- GULP1 (GULP PTB domain containing engulfment adaptor 1)
- PTGES3 (prostaglandin E synthase 3)
- SQSTM1 (sequestosome 1)
- GOLGA4 (golgin A4)
- CAPN2 (calpain 2)
